Organism: Homo sapiens
Source: Enrichr library LINCS L1000 Chem Pert
Set type: genes differentially expressed after treatment with a drug or compound
Resource: https://clue.io/

Up-regulated or higher (2):
ADH5, CRY2

Down-regulated or lower (6):
CACNG4, CD4, COLGALT2, LCOR, NR4A2, RBPMS

Set: CPC006 HT29 6H-bibr1532-80.0
